Progesterone-11.3 mg/kg in Corn Oil-Rat-Liver-1d
Rattus norvegicus, Enrichr library DrugMatrix

Set type: genes differentially expressed in rat or human cells and tissues after a compound
Resource: https://ntp.niehs.nih.gov/drugmatrix/

Up-regulated or higher (322):
Acadvl, Acox2, Acta1, Acy1, Adi1, Adora3, Auh, Agt, Akr1a1, Akr1d1, Akr7a3, Anapc11, Anapc5, Aox1, Apcs, Apoa1, Apoa5, Apoe, Araf, Arpc1a, Asgr2, Atp5f1c, Atp5f1d, Atp5mc1, Atp5mc3,
Atp5pb, Atp6v0b, Atp6v1h, Baat, Babam2, Bcas2, Bsg, Btf3, Bzw1, C10h5orf15, C18h18orf32, C5l1, Calm2, Cavin3, Ccdc47, Ccna2, Ccs, Cdc42, Churc1, Cideb, Cisd1, Cited4, Ckm, Cmpk1, Cnpy3,
Coa5, Copb2, Cops4, Cox14, Cox19, Cox7a2l, Creld2, Crym, Csde1, Cth, Cul3, Cxcl12, Cyp2a2, Cyp2c22, Cyp2c6, Cyp7a1, Dazap1, Dctpp1, Ddx24, Degs1, Depp1, Dll3, Dmgdh, Dnajc9, Dnpep,
Dpys, Dram2, Dus1l, Dynll1, Eef1b2, Eef2, Eif2s1, Eif2s2, Eif3g, Eif4e2, Eif4ebp1, Emc2, Emc3, Enpp1, Enpp2, Ephx1, Erlin1, Esd, Etf1, Fbxo9, Fkbp11, Fkbp1a, Fmo1, Gadd45gip1, Gars1,
Gbe1, Gc, Gdi2, Gfm1, Gjb1, Glod5, Glyatl2, Gnmt, Grpel1, Gspt1, Gsr, Gsta3, Guk1, Hadh, Herpud1, Hikeshi, Hmgn1, Hprt1, Hsbp1, Hsd17b2, Hsd3b7, Hspa5, Hspa8, Hspb8, Hspe1,
Iah1, Inpp5f, Ipo7, Isyna1, Itih3, Itih4, Klf15, Klkb1, Kmo, Lias, Lman1, LOC120101643, LOC120102456, Manf, Marchf6, Mat1a, Mat2b, Mdh2, Mgmt, Mgst1, Micos10, Mpnd, Mrfap1, Mrpl11, Mrpl15,
Mrpl16, Mrpl17, Mrpl21, Mrpl28, Mrpl41, Mrpl42, Mrpl9, Mrps14, Mrps16, Mrps18b, Mrps23, Mrps24, Mrps25, Mrps30, Mrps33, Mrps35, Mrps7, Mrto4, Msrb1, Mtarc1, Mtch2, Myl11, Naxd, Naxe, Ncln,
Ndufa10l1, Ndufa5, Ndufaf8, Ndufb11, Ndufb5, Ndufb8, Nfe2l2, Nipsnap1, Nit2, Nlgn2, Nob1, Npm1, Nqo1, Nsun2, Nubp1, Nupr1, Orm1, Oxa1l, Park7, Pbld1, Pdia3, Pemt, Pfdn1, Pfdn5, Pfkfb1,
Pgk1, Phb2, Plaa, Plpp2, Polr2i, Popdc2, Ppa1, Ppp1r3c, Prdx4, Proc, Prph, Psat1, Psma1, Psma2, Psma4, Psma5, Psma6, Psmb10, Psmb2, Psmb3, Psmb7, Psmc5, Psmd13, Psmd3, Psmd4,
Psmd6, Ptgr1, Puf60, Rab5if, Rack1, Rad23b, Ran, Rbbp7, Rcbtb2, Rcl1, Retsat, Rexo2, RGD1309362, RGD1561181, RGD1563521, Rmnd5a, Rpl10a, Rpl12, Rpl21, Rpl23, Rpl32, Rpl39, Rps10, Rps11, Rps15,
Rps17, Rps19, Rps20, Rps3a, Rps6, Rps8, Rpsa, S100a16, Sar1b, Sars1, Sccpdh, Sdhb, Sec11a, Selenow, Serpind1, Serping1, Sert1, Slc34a2, Slc37a4, Slc38a4, Smad5, Smim14, Snrnp25, Snw1, Spc24,
Spcs3, Stat3, Stbd1, Stmn1, Stmp1, Sult1b1, Sult1e1, Sult2a1, Tacr1, Tardbp, Tars1, Tbca, Timm13, Timm23, Timm8a1, Tm4sf4, Tmem126a, Tmem147, Tmem14c, Tmem205, Tnfrsf9, Tnni2, Tpt1, Trap1, Trim28,
Trir, Tsku, Ttc1, Tuba1b, Tubb4b, Tubb5, Txn1, Ubl4a, Ugdh, Ugp2, Uqcc2, Uqcrc2, Urah, Usp5, Vegfa, Vps29, Vps36, Wbp2, Wdr12, Xylb, Ywhah, Zfp598

Down-regulated or lower (278):
Abcb11, Abi1, Acaa1b, Acaa2, Acad8, Acadl, Acadm, Acads, Acly, Acox1, Acp2, Acsl1, Acsm2, Acss2, Acyp1, Adh1c, Adtrp, Ahcy, Aif1, Aifm1, Akap4, Aldh3a2, Aldh6a1, Amfr, Ammecr1l,
Ang, Ankrd13c, Apoa2, Apoc1, As3mt, Asb8, Asgr1, Asic3, Avpr1a, Azgp1, Bkgd, Btbd2, C13h1orf115, C17h6orf62-ps1, C1qa, C1qb, C1qc, C3, C4bpa, C4bpb, C5h1orf50, C9, Ca3, Canx, Ccl6,
Cd14, Cd302, Cd74, Cdc50a, Cdo1, Ces1c, Cfi, Chpt1, Cmc1, Cops6, Copz1, Cox7b, Cpb2, Cpped1, Crat, Crem, Csad, Ctsc, Ctsf, Ctsh, Cxhxorf38, Cyb5a, Cyp1a2, Cyp2c11, Cyp2e1,
Cyp2f4, Cyp3a18, Cyp3a23-3a1, Cyp4f6, Cyp51, Dab2ip, Dapk1, Ddc, Decr1, Dhtkd1, Dio1, Dnajc3, Dnase1l3, Uox, Dnmt1, Dpyd, Dstn, Dusp2, Ebp, Echs1, Ehd1, Ehhadh, Enpp3, Ephx2, Etfb,
F10, F5, Fabp1, Fads1, Fads2, Fahd2a, Fbxw5, Fcgrt, Fetub, Fgb, Fh, Fmo5, Fth1, Furin, G0s2, G6pc1, Gjd2, Gls2, Glul, Gpha2, Grhpr, Gsta2, Gstm1, Gstt3, Gucy1b2,
Hacl1, Hadhb, Hao2, Hmga2, Hmgcr, Hmgcs1, Hp, Hrg, Hsd17b10, Hsd17b6, HSD3B, Ibsp, Icam1, Idi1, Ilk, Insig2, Insyn1, Ip6k1, Jade1, Kcna2, Kdelr2, Pnp, Ldhal1, Lipc, LOC302085,
Lrp1, Ltap1, Lypla1, Maob, Map2k5, Masp1, Mgat4b, Mlycd, Mpc1, Msmo1, Mtarc2, Mvd, Ndufa3, Ndufb10, Ndufs7, Nedd4, Nfib, Nherf1, Notch2, Npc2, Nr0b2, Nrep, Nsdhl, Nt5e, Ntmt1,
Numb, Nus1, Os9, Osgin1, Ostf1, Otc, Pabir1, Pah, Paxx, Pdia4, Pdia5, Pecr, Pgap6, Pgrmc1, Pgrmc2, Pitpnb, Plg, Plin3, Plpp3, Pmpca, Pmvk, Polr2g, Pon1, Ppcs, Ppif,
Ppp4r3a, Prelid1, Prodh2, Psmd2, Pts, Pttg1ip, Rab17, Rbis, Rbm8a, Rdh16, Reln, RGD1564906, RGD1565157, RGD1565889, Rida, Rnase4, Rnls, Rpl10, Rpl29, Rrp7a, RT1-Da, Sc5d, Scarb1, Sdc2, Selenof,
Selenop, Sephs2, Serpina10, Serpina3c, Serpina3m, Serpina3n, Sigmar1, Slc10a1, Slc22a18, Slc25a25, Slc25a30, Slc7a9, Slco2b1, Slpi, Smpd1, Son, Sparc, Spp2, Srd5a1, Stac3, Stard10, Sult1a1, SULT1C1, Sumo3, Sypl1,
Tgoln2, Tln1, Tmbim6, Tmed10, Tmed7, Tmed9, Tmem150a, Tmem167b, Tmem176a, Tmem97, Tram1, Trappc2l, Tst, Ttc19, Txndc15, Ubxn6, UGT1A6, Ugt2b15, Upb1, Uqcrh, Uso1, Vkorc1, Vps51, Vtn, Wbp1l,
Wdr13, Xpo7, Zfp36l1
